# Belinostat_SNU-423

Organism: Homo sapiens
Source: Harmonizome dataset Tahoe Therapeutics Tahoe 100M Perturbation Atlas
Set type: drug perturbation
Association: gene-drug perturbation associations by differential expression of gene following drug perturbation
Measurement: gene expression by RNA-seq

Belinostat perturbation in SNU-423 cell line (Tahoe Therapeutics)

Increased expression (100):
- SOD2 (superoxide dismutase 2)
- FN1 (fibronectin 1)
- MYH9 (myosin heavy chain 9)
- HSP90AB1 (heat shock protein 90 alpha family class B member 1)
- GBE1 (1,4-alpha-glucan branching enzyme 1)
- PDE10A (phosphodiesterase 10A)
- SFTPA2 (surfactant protein A2)
- IGFN1 (immunoglobulin like and fibronectin type III domain containing 1)
- HIVEP2 (HIVEP zinc finger 2)
- FNDC3B (fibronectin type III domain containing 3B)
- EEF1A1 (eukaryotic translation elongation factor 1 alpha 1)
- KCNMA1 (potassium calcium-activated channel subfamily M alpha 1)
- VEGFA (vascular endothelial growth factor A)
- MYOF (myoferlin)
- HDAC9 (histone deacetylase 9)
- OGA (O-GlcNAcase)
- NAV2 (neuron navigator 2)
- CDK19 (cyclin dependent kinase 19)
- HERC4 (HECT and RLD domain containing E3 ubiquitin protein ligase 4)
- ARRDC3 (arrestin domain containing 3)
- STAT1 (signal transducer and activator of transcription 1)
- APLP2 (amyloid beta precursor like protein 2)
- PCBP2 (poly(rC) binding protein 2)
- ITGB1 (integrin subunit beta 1)
- RB1CC1 (RB1 inducible coiled-coil 1)
- MSN (moesin)
- SPTBN1 (spectrin beta, non-erythrocytic 1)
- ELL2 (elongation factor for RNA polymerase II 2)
- GOLGA4 (golgin A4)
- DCBLD2 (discoidin, CUB and LCCL domain containing 2)
- CANX (calnexin)
- P4HA1 (prolyl 4-hydroxylase subunit alpha 1)
- ANXA2 (annexin A2)
- EIF2AK2 (eukaryotic translation initiation factor 2 alpha kinase 2)
- DSCAM (DS cell adhesion molecule)
- TNIP1 (TNFAIP3 interacting protein 1)
- FLNB (filamin B)
- IFIT3 (interferon induced protein with tetratricopeptide repeats 3)
- JMJD1C (jumonji domain containing 1C)
- ZNF292 (zinc finger protein 292)
- USP9X (ubiquitin specific peptidase 9 X-linked)
- APP (amyloid beta precursor protein)
- PLOD2 (procollagen-lysine,2-oxoglutarate 5-dioxygenase 2)
- SMAD3 (SMAD family member 3)
- PRELID2 (PRELI domain containing 2)
- TRIO (trio Rho guanine nucleotide exchange factor)
- ATXN1 (ataxin 1)
- SERINC1 (serine incorporator 1)
- WDFY1 (WD repeat and FYVE domain containing 1)
- YEATS2 (YEATS domain containing 2)
- FNIP1 (folliculin interacting protein 1)
- PNISR (PNN interacting serine and arginine rich protein)
- SNX9 (sorting nexin 9)
- DIAPH3 (diaphanous related formin 3)
- CEP250 (centrosomal protein 250)
- RICTOR (RPTOR independent companion of MTOR complex 2)
- HNRNPA2B1 (heterogeneous nuclear ribonucleoprotein A2/B1)
- PPARD (peroxisome proliferator activated receptor delta)
- OPTN (optineurin)
- STAG2 (STAG2 cohesin complex component)
- SP100 (SP100 nuclear body protein)
- DDX3X (DEAD-box helicase 3 X-linked)
- HDLBP (high density lipoprotein binding protein)
- ITCH (itchy E3 ubiquitin protein ligase)
- BASP1 (brain abundant membrane attached signal protein 1)
- SCAF8 (SR-related CTD associated factor 8)
- NAMPT (nicotinamide phosphoribosyltransferase)
- RBCK1 (RANBP2-type and C3HC4-type zinc finger containing 1)
- TENT5A (terminal nucleotidyltransferase 5A)
- AKAP9 (A-kinase anchoring protein 9)
- SERPINE1 (serpin family E member 1)
- P4HB (prolyl 4-hydroxylase subunit beta)
- SIPA1L1 (signal induced proliferation associated 1 like 1)
- HUWE1 (HECT, UBA and WWE domain containing E3 ubiquitin protein ligase 1)
- KLF6 (KLF transcription factor 6)
- BNIP3L (BCL2 interacting protein 3 like)
- MAGI2 (membrane associated guanylate kinase, WW and PDZ domain containing 2)
- UBA6 (ubiquitin like modifier activating enzyme 6)
- ADM (adrenomedullin)
- EEF2 (eukaryotic translation elongation factor 2)
- LDHA (lactate dehydrogenase A)
- BPTF (bromodomain PHD finger transcription factor)
- MKI67 (marker of proliferation Ki-67)
- ADAR (adenosine deaminase RNA specific)
- SDCBP (syndecan binding protein)
- SENP6 (SUMO specific peptidase 6)
- ASXL1 (ASXL transcriptional regulator 1)
- ABCA5 (ATP binding cassette subfamily A member 5)
- ESYT2 (extended synaptotagmin 2)
- LOXL2 (lysyl oxidase like 2)
- MORF4L2 (mortality factor 4 like 2)
- ANLN (anillin, actin binding protein)
- MX1 (MX dynamin like GTPase 1)
- RAP1B (RAP1B, member of RAS oncogene family)
- NDRG1 (N-myc downstream regulated 1)
- VMP1 (vacuole membrane protein 1)
- YWHAZ (tyrosine 3-monooxygenase/tryptophan 5-monooxygenase activation protein zeta)
- KDM3A (lysine demethylase 3A)
- ZC3HAV1 (zinc finger CCCH-type containing, antiviral 1)
- BBX (BBX high mobility group box domain containing)

Decreased expression (100):
- IER3 (immediate early response 3)
- VIM (vimentin)
- HSP90B1 (heat shock protein 90 beta family member 1)
- GLIS3 (GLIS family zinc finger 3)
- TMSB10 (thymosin beta 10)
- FTL (ferritin light chain)
- RPLP2 (ribosomal protein lateral stalk subunit P2)
- RPL35A (ribosomal protein L35a)
- TPT1 (tumor protein, translationally-controlled 1)
- IGFBP3 (insulin like growth factor binding protein 3)
- RPS6 (ribosomal protein S6)
- HSPA5 (heat shock protein family A (Hsp70) member 5)
- TANC2 (tetratricopeptide repeat, ankyrin repeat and coiled-coil containing 2)
- RPL37A (ribosomal protein L37a)
- UGCG (UDP-glucose ceramide glucosyltransferase)
- RPLP1 (ribosomal protein lateral stalk subunit P1)
- RPL36 (ribosomal protein L36)
- BICC1 (BicC family RNA binding protein 1)
- RPS24 (ribosomal protein S24)
- PAPPA (pappalysin 1)
- RPS3 (ribosomal protein S3)
- ANKRD1 (ankyrin repeat domain 1)
- SFRP1 (secreted frizzled related protein 1)
- RPS13 (ribosomal protein S13)
- KMT2C (lysine methyltransferase 2C)
- RPS8 (ribosomal protein S8)
- SLC38A1 (solute carrier family 38 member 1)
- RPL23 (ribosomal protein L23)
- ACTG1 (actin gamma 1)
- ENAH (ENAH actin regulator)
- TOMM20 (translocase of outer mitochondrial membrane 20)
- RPL9 (ribosomal protein L9)
- EIF5B (eukaryotic translation initiation factor 5B)
- RPL38 (ribosomal protein L38)
- EGR1 (early growth response 1)
- RPL26 (ribosomal protein L26)
- RPL34 (ribosomal protein L34)
- INHBA (inhibin subunit beta A)
- RPL17-C18orf32 (RPL17-C18orf32 readthrough)
- ABCA1 (ATP binding cassette subfamily A member 1)
- RPS23 (ribosomal protein S23)
- CD44 (CD44 molecule (IN blood group))
- HSP90AA1 (heat shock protein 90 alpha family class A member 1)
- PTMA (prothymosin alpha)
- HMGA1 (high mobility group AT-hook 1)
- RPS19 (ribosomal protein S19)
- UBE2E2 (ubiquitin conjugating enzyme E2 E2)
- RPS21 (ribosomal protein S21)
- BNIP3 (BCL2 interacting protein 3)
- ARL4C (ARF like GTPase 4C)
- EXT1 (exostosin glycosyltransferase 1)
- RPS29 (ribosomal protein S29)
- RPL35 (ribosomal protein L35)
- RPL18 (ribosomal protein L18)
- ASPH (aspartate beta-hydroxylase)
- RPL32 (ribosomal protein L32)
- MT2A (metallothionein 2A)
- RPL36A (ribosomal protein L36a)
- LOC102724023 (glutamine amidotransferase class 1 domain containing 3B)
- SAMD3 (sterile alpha motif domain containing 3)
- IQCJ-SCHIP1 (IQCJ-SCHIP1 readthrough)
- SOX4 (SRY-box transcription factor 4)
- RPL7A (ribosomal protein L7a)
- RPL12 (ribosomal protein L12)
- QKI (QKI, KH domain containing RNA binding)
- RPS10 (ribosomal protein S10)
- DNAJC1 (DnaJ heat shock protein family (Hsp40) member C1)
- LMNA (lamin A/C)
- RPS25 (ribosomal protein S25)
- NAV1 (neuron navigator 1)
- RPL28 (ribosomal protein L28)
- RPL27 (ribosomal protein L27)
- SLC25A5 (solute carrier family 25 member 5)
- RPL37 (ribosomal protein L37)
- TXNRD1 (thioredoxin reductase 1)
- GPHN (gephyrin)
- RPL10A (ribosomal protein L10a)
- RPS20 (ribosomal protein S20)
- YWHAB (tyrosine 3-monooxygenase/tryptophan 5-monooxygenase activation protein beta)
- EGFR (epidermal growth factor receptor)
- ACSL3 (acyl-CoA synthetase long chain family member 3)
- HYCC1 (hyccin PI4KA lipid kinase complex subunit 1)
- CAVIN1 (caveolae associated protein 1)
- FAM162A (family with sequence similarity 162 member A)
- RPL11 (ribosomal protein L11)
- NPR2 (natriuretic peptide receptor 2)
- PA2G4 (proliferation-associated 2G4)
- SSBP2 (single stranded DNA binding protein 2)
- SRPK2 (SRSF protein kinase 2)
- PITPNC1 (phosphatidylinositol transfer protein cytoplasmic 1)
- RRBP1 (ribosome binding protein 1)
- TMEM158 (transmembrane protein 158)
- AUTS2 (activator of transcription and developmental regulator AUTS2)
- CRY1 (cryptochrome circadian regulator 1)
- RPS12 (ribosomal protein S12)
- PRSS23 (serine protease 23)
- RPS15 (ribosomal protein S15)
- LSAMP (limbic system associated membrane protein)
- PPM1G (protein phosphatase, Mg2+/Mn2+ dependent 1G)
- COTL1 (coactosin like F-actin binding protein 1)
